# Genes Changed Upon Heat Shock In Quadriceps Of R6/2 Mice GSE95602

Organism: Homo sapiens
Source: Enrichr library HDSigDB Human 2021
Set type: gene signatures collected for Huntington's disease research
Resource: https://www.hdinhd.org/

Genes (71):
- SLC22A8 (solute carrier family 22 member 8)
- EFNB3 (ephrin B3)
- LILRA6 (leukocyte immunoglobulin like receptor A6)
- RARB (retinoic acid receptor beta)
- RAB33A (RAB33A, member RAS oncogene family)
- WBP1L (WW domain binding protein 1 like)
- CPN1 (carboxypeptidase N subunit 1)
- LILRA1 (leukocyte immunoglobulin like receptor A1)
- LILRA2 (leukocyte immunoglobulin like receptor A2)
- LILRB2 (leukocyte immunoglobulin like receptor B2)
- CXCR2 (C-X-C motif chemokine receptor 2)
- ZMYND10 (zinc finger MYND-type containing 10)
- TMEM252 (transmembrane protein 252)
- CPLX4 (complexin 4)
- OTUB2 (OTU deubiquitinase, ubiquitin aldehyde binding 2)
- CREBL2 (cAMP responsive element binding protein like 2)
- LAMP5 (lysosome associated membrane protein 5)
- PNMT (phenylethanolamine N-methyltransferase)
- CDX4 (caudal type homeobox 4)
- NEUROG2 (neurogenin 2)
- E2F7 (E2F transcription factor 7)
- CFAP299 (cilia and flagella associated protein 299)
- GDPD2 (glycerophosphodiester phosphodiesterase domain containing 2)
- PALM2AKAP2 (PALM2 and AKAP2 fusion)
- CA1 (carbonic anhydrase 1)
- LILRB1 (leukocyte immunoglobulin like receptor B1)
- PRSS43P (serine protease 43, pseudogene)
- TMEM59L (transmembrane protein 59 like)
- SERPINB6 (serpin family B member 6)
- HSD3B1 (hydroxy-delta-5-steroid dehydrogenase, 3 beta- and steroid delta-isomerase 1)
- APOA4 (apolipoprotein A4)
- SLC7A8 (solute carrier family 7 member 8)
- PBXIP1 (PBX homeobox interacting protein 1)
- KCTD11 (potassium channel tetramerization domain containing 11)
- ACVR1B (activin A receptor type 1B)
- DERPC (DERPC proline and glycine rich nuclear protein)
- RAPGEF5 (Rap guanine nucleotide exchange factor 5)
- OPRL1 (opioid related nociceptin receptor 1)
- TMEM40 (transmembrane protein 40)
- CHTF8 (chromosome transmission fidelity factor 8)
- TAFA1 (TAFA chemokine like family member 1)
- FGFR3 (fibroblast growth factor receptor 3)
- PITX3 (paired like homeodomain 3)
- PLS1 (plastin 1)
- LRRC7 (leucine rich repeat containing 7)
- LNX1 (ligand of numb-protein X 1)
- NKX2-3 (NK2 homeobox 3)
- BTBD16 (BTB domain containing 16)
- SLC30A1 (solute carrier family 30 member 1)
- SLC25A25 (solute carrier family 25 member 25)
- ARHGAP18 (Rho GTPase activating protein 18)
- TINAGL1 (tubulointerstitial nephritis antigen like 1)
- LILRA4 (leukocyte immunoglobulin like receptor A4)
- CROCC (ciliary rootlet coiled-coil, rootletin)
- SH2B3 (SH2B adaptor protein 3)
- LILRA3 (leukocyte immunoglobulin like receptor A3)
- MC1R (melanocortin 1 receptor)
- F10 (coagulation factor X)
- DNAJA1 (DnaJ heat shock protein family (Hsp40) member A1)
- PRKCG (protein kinase C gamma)
- CLEC6A (C-type lectin domain containing 6A)
- OVOL1 (ovo like transcriptional repressor 1)
- LILRB5 (leukocyte immunoglobulin like receptor B5)
- MOGAT1 (monoacylglycerol O-acyltransferase 1)
- CXCR1 (C-X-C motif chemokine receptor 1)
- PRIMA1 (proline rich membrane anchor 1)
- RIN2 (Ras and Rab interactor 2)
- HSD3B2 (hydroxy-delta-5-steroid dehydrogenase, 3 beta- and steroid delta-isomerase 2)
- FOXN4 (forkhead box N4)
- GADD45G (growth arrest and DNA damage inducible gamma)
- KCTD7 (potassium channel tetramerization domain containing 7)

Study: GSE95602
